Organism: Homo sapiens
Source: Harmonizome dataset LINCS L1000 CMAP Chemical Perturbation Consensus Signatures
Set type: small molecule perturbation
Association: gene-small molecule associations by differential expression of gene following small molecule perturbation
Measurement: gene expression by L1000 assay

Increased expression (4):
HMOX1, HSPA1A, HSPA8, TXNRD1

Gene set: NSC-632839
